rosiglitazone DB00412 rat GSE21329 sample 2844
Rattus norvegicus, Enrichr library Drug Perturbations from GEO

Study: GSE21329
Set type: genes differentially expressed after treatment with a drug or compound
Resource: http://www.ncbi.nlm.nih.gov/geo/

Up-regulated or higher (253):
Ifi27, Acat1, Col1a1, Ptgds, Insig1, Fabp3, Agt, Cyp4b1, Rtn4, Atp5mk, Cpt1b, LOC100360507, Mif, Hadhb, Acadl, Atp5mg, Ca5b, Mdh1, Ogdh, Psma6, Bcap31, S100a6, Ndufa1, Vim, Cyp2b2,
Uqcrq, Hadha, Ndufab1, Nfatc4, Uqcrc2, Scd, Uqcrb, Kdr, Lpl, Gm2a, Eno1, Rpl10, mt-Co1, Tlcd3b, Mtarc1, Col4a1, Sdha, Sdhb, Gabarapl1, Ndufs3, Cox7a2, Rps3a, Hsd17b4, Idh3b, Hspe1,
Gapdh, Epcam, Cycs, Ndufv2, Gja1, Pc, Rbp7, Pecr, LOC100363662, Mtfr1l, Mpc1, Cox6c, Stom, Uqcrh, Sdhc, Atp5po, Hsd17b12, Col3a1, Alb, Lcn2, Gpi, Atp5pd, Dolk, Cat, Decr1,
Cs, Glrx5, Ndufb7, Qdpr, Ptprn, Mt1a, Atp1a2, Uqcrc1, Cmbl, Atp5f1c, Glo1, Col1a2, Hbbl1, Hmgcs1, Ndufb9, Mdh2, Pde3b, Penk, Cox5b, Mgst1, Hadh, Apmap, Lpcat3, Micos10, Aldh9a1,
Aqp7, Aldoa, Aspn, Fabp4, Cox4i1, Hbb-bt, Cisd1, Vegfb, Sdhaf1, Ndufa3, Sucla2, Abhd12, Cox6b1, Psat1, Postn, Aco2, Lgals1, Ldhb, Fgl2, Cfd, Tmem14c, Cdo1, Ppia, Cd36, Cpt2,
Spp1, Iscu, Fabp5, Atp5f1e, Aifm1, Uqcrfs1, Angptl4, Atp5mf, Atp5f1d, Me1, Ech1, Ugp2, Ppp2r5a, Pla2g15, Zwint, Lamp2, Steap2, FAM213A, Osbpl11, Usp12, Agpat2, Pdk4, Glul, P4hb, Sod1,
Coxfa4, Abcd2, Slc25a10, Acadm, Mocs2, Timm23, Atp5mc3, Rdh11, Chchd2, Cyc1, Etfdh, Txn1, Vapa, Acaa2, Etfa, Cox6a1, Retsat, Gys2, Ghitm, S100a11, Ephx2, Podn, Cd24, Col5a3, Ccdc3,
mt-Nd1, Slc25a1, Thrsp, Sdhd, Slc27a1, Rabac1, Ndufb3, Nudt7, Slc25a39, Uqcr10, Fasn, mt-Nd2, Dbi, Rpl41, Rragc, Pdha1, Hba-a3, Dgat1, Akr1e2, Lsm14a, Aco1, Bckdhb, Ndufc1, Acsl1, Acox1,
Mmp12, Idh3g, G6pd, Pnpla2, Hbb-b1, Grcc10, Tkt, Mgst2, Cox7c, Fkbp5, Apoe, Ndufa11, Ybx1, Slc25a5, Ndufs5, Nampt, Eci2, Atp6v0e1, Etfb, Fads3, Dld, Ndufb1, Uqcr11, Hmgb1-ps33, Ldha,
Pdhb, Hspd1, Timm8b, Pgam1, Ccn5, Samm50, Psmb5, Acadvl, Acaca, Bnip3, Cox7b, Chchd10, Adig, Ndufs2, Cidea, Atp5f1a, Atp5f1b, Prdx1, mt-Cytb, Ndufb5, Ndufb6, Mtarc2, Yjefn3, Suclg1, Acadsb,
HBA1, Mt2, Ndufv1

Down-regulated or lower (347):
G0s2, Tubb5, Aoc3, Sncg, Rps9, Capg, Jup, Chmp5, Dpt, Ehd2, Rpl29, LOC100362049, Rps12, App, Plin2, LOC679475, Tagln2, Pdia6, Ano6, Rpl11, Bpnt2, Dynlt3, Prelp, Atf5, Dcn,
Arhgdib, Mmp2, Rps14, Mylk, Alcam, Clstn1, Pon2, C9orf72, HIST2H2AA3, Cst3, LOC100363838, Rpl35, Mdfic, Anxa11, RT1-Ba, Cd74, Gstt3, Osbpl9, Mmp14, Fuca1, Arpc4, Rps11, Grifin, Ywhah, Atp5mc2,
Rpl23, Ackr3, Rpl23a, Wdr1, Cd63, Crispld2, Lyz2, Ptma, Prnp, Rps21, Rpl36a, Psap, Lgals3, Ifitm1, Cldn5, Nptn, Tmem98, Gpx3, Enpp2, Nedd8, Tmem43, Id1, Lum, Lcp1, Rpl19,
Cyp1b1, C1qtnf1, Myadm, Arhgap17, Pcolce2, Rpl37a-ps12, Fau, Oxtr, Pxdn, Aph1b, LOC100912446, Ndrg2, Fcgrt, Zyx, Rpl28, Selenbp1, Xdh, Sh3bp5, Mxra8, Egr1, Atp1b3, Atp6v0c, Gsn, Ftl1, Metrnl,
Ptms, Rrm2, Rps27a, Aqp1, Scpep1, Fbln2, Capzb, Nedd4, Degs1, Ahnak, Cyb5r3, Srsf5, Copz1, Eif3h, Anxa1, Ccl6, Rgcc, Sec61b, Sparc, Nap1l1, Laptm4b, Prps2, Rpl22, Serinc3, Tubb4b,
Rps19, Cd99, Tf, Atp1b1, Rps8, Pi16, Rps15a, Rplp0, Rasd1, Sulf2, LOC688090, Rpl7a, Rpsa, Arf4, Crip2, Lgmn, Pmp22, Crip1, Hnrnpk, S100a10, Art3, Slc48a1, Rpl38, Gpx1, Fermt2,
Rnase4, LOC100361467, Rpl26, Grn, Rpl9, Glcci1, S100a4, Myl6, Emp3, Tsen34, Lamp1, Ctsh, Gnai2, Tuba1c, H2az1, Actr2, C1qa, Ltbp4, Palld, Dhrs3, Mgp, Coro1c, Clec3b, Tns1, Angptl8,
Hspb1, Fbn1, Ywhaz, Fxyd1, Arpc3, Ifitm3, Pabpc1, Rpl12, LOC100360491, Rpl37, Actb, Cygb, Gadd45a, Btg2, Ctsa, Rps5, Fkbp2, Ywhae, Morf4l1, S100a16, Flna, Rpl17, Dpysl2, Aplp2, Eef1b2,
Fn1, Ramp1, Emcn, Rpl32, LOC363715, Eef1g, Rpl10a, Nnat, Pck1, Serpina3n, Eif1, Wdr83os, Hsp90b1, Calm1, Pla2g2a, Cdh5, Col14a1, Saraf, Nrp1, Cd151, Pdgfra, Lipa, Rac1, Tril, H3f3b,
Rps6, Cotl1, Gask1b, Rpl3, Csf1r, Rps2, Dynll1, Laptm4a, Ctsz, Rpl27a, Dap, Prkar2b, Tmem109, Htra1, Ppp2cb, Papss2, Itm2b, Calm2, Rps23, Ecm1, C1qc, S100b, Pnp, Pfn1, Cd68,
Sat1, Mrpl17, Akr1b1, Eef1a1l2, Copa, Tnxb, Mtch1, Arpc1b, Gpnmb, Rpl31, Ywhaq, RT1-Db1, Brk1, Rps27, C1s, Ccdc80, Sult1a1, Nfkbia, Rack1, Tpt1, Rplp1, Ctnna1, Dnase1l3, Fhl1, Pf4,
Hnrnpl, Plaat3, Clu, Arf1, Cct4, Niban2, Eef2, Ndrg1, Sh3bgrl3, Lep, Ctsb, Clta, Srp14, Folr2, Fcer1g, Lrp1, Mmd, Cbr3, Igf2r, RT1-Da, Gpd1l, Sptan1, Atp6v0d1, Selenow, Gda,
Sparcl1, Rhob, Igfbp4, Cfl1, Gabarap, Tmem50a, Tgfbi, Serpinh1, Rps3, St3gal5, U2af2, Plxnb2, Myh9, Cryab, Msln, Rps15, Taldo1, Fgfr1, Bltp2, Ypel3, Arhgdia, Pmepa1, Laptm5, Nav1, Cltc,
Rpl6, Id3, Rpl34, Igfbp7, Pea15, Ablim1, Cops4, Rpl15, Tmem176a, Tmem176b, LOC100910973, Serping1, Zfand3, Gatm, Axl, Sema3c, Fus, Lama2, Anxa5, Ddx17, Ids, Dhcr7
